Set: Anti-Cancer Cotyledon Orbiculata Extract GSE156221 1
Species: Homo sapiens
Database: Enrichr library RNAseq Automatic GEO Signatures Human
Study: GSE156221
Set type: genes differentially expressed between conditions of a GEO RNA-seq study

Up-regulated or higher (250):
SLC38A10, HMGA1, TJP3, MOV10, CPOX, PCK2, MARCKSL1, ID3, ACSL5, ELMO3, HOOK2, TOP1MT, MT-CO1, RPL7A, RPL15, NELFE, DDIT4, VPS51, RPS24, QARS, RPL18, GSDMD, ISYNA1, RPS2, FKBP9,
MPST, PFKL, MDK, RPL4, SLC25A10, KCNG1, GCSH, CDC25B, KITLG, EHBP1L1, DBN1, DYNC2I2, RPL13A, ABHD11, C8orf82, S100A6, SIPA1, PTMA, NIPSNAP1, MRPL24, AKAP12, RACK1, RPS6, PIK3R2, IER5L,
EHMT2, RPS8, FIBP, PSME1, LTA4H, RAC3, RPL14, RPL36, ATRAID, EEF1G, SLC37A4, AKR7A2, NT5C, MT-CO3, SNCG, CUEDC2, ID1, SREBF2, NT5DC2, CYP24A1, GSN, ADAM19, S100A4, REEP6, SLC25A1,
RPL5, IMPDH2, C19orf48P, RPL27A, FASN, PPDPF, IDH2, SHMT2, RPLP0, NSMCE1, MT-ND3, RPS27, NDUFAF3, PKN1, METRN, SLC25A11, SLC25A6, PGLS, ARL2, ARHGAP4, MALL, GRAMD1A, GPI, EEF1B2, GLG1,
RNF187, RPL28, CAPG, CTB-50L17.10, RNASEH2A, TKT, DBP, PDIA4, EVPL, PGGHG, IRF2BPL, ABCA2, NOP53, SLC2A4RG, ASMTL, SCD, SMARCD2, AARS1, TBC1D16, SLC33A2, HSPD1, RPS10, RPS2P5, TPT1, PHB2,
FLOT2, PHGDH, IARS1, PEBP1, LRRC75A, ENTREP3, HSPB1, BMP4, UNC93B1, CRABP2, SPATA20, RPL29, IDH1, ARRDC1, RHPN1, PACSIN3, PRDX2, RPL3, HS3ST1, KCNN4, WDR18, ANXA1, TKFC, RPL18A, SORD,
STK25, ASNS, COL6A2, RPL19, PYCR1, MYC, RPL13, HNRNPA1, RPL10A, RABL6, MRPS34, DNPH1, ABHD10, FKBP8, HSP90AB1, EEF1A2, ATIC, STN1, ADIRF, GAMT, CENPB, FBXO2, RPS28, MLST8, STMN3,
MT-CO2, ST13, GAA, TPI1, KCNQ2, CDT1, RETREG2, ABHD14B, EEF2, TRIM65, CCNI, HAGHL, GMPPA, MAPK12, YDJC, SREBF1, S100A14, HBE1, EML3, LDHB, SND1, PAICS, LIG1, HSPA8, PHLDA1,
ITGB4, ITPRID2, MBTPS1, TRAP1, ATP5F1D, EIF4EBP1, SELENON, LZTS2, PKM, CYB5B, RPS15A, NUP210, SEMA6B, NAPRT, RPS18, ALDOC, PSAT1, HPS6, APEX1, SSBP4, TNNT1, RPL7, TYMP, RPS14, BZW2,
DDT, RPS4X, BCKDK, LAD1, G6PD, ALDH7A1, RPL12, SLC22A31, PLCB3, TWF2, TNFRSF6B, APEH, GAPDH, MARVELD1, MVB12A, EIF4B, EIF3L, TRIOBP, PALM, GDF15, UROS, ASS1, RPL31, CHCHD10, PITPNM1

Down-regulated or lower (250):
PTP4A1 ERP44 CCDC47 COL12A1 NEDD4L EPHA2 RAB10 DUSP5 FUCA2 MFSD12 RND3 EMP1 PITHD1 KLF6 SRF SDC4 HNRNPH3 PCF11 AZIN1 TMEM50A KLF5 NFKBIB MYL6 SELENOS S100A10
MED10 CYCS RASSF1 PPP2CB KIF5B NR4A1 CRIM1 ERVK3-1 ACTB CLTB YTHDC1 TRA2B NMT1 CKS1B HMOX1 CCN1 ATP6V0B CLK1 KPNA4 SSR3 SEM1 COX17 GLA SPAG1 H1-10
FLNA TAF3 PPP4R3A COPS5 ZNG1C HBEGF UHMK1 ATG12 UBL5 OGA PPP1R15A MAFG IDS RBMS2 ATP6V0C UPP1 ATP5MF CSRNP1 KIFC3 TERF2IP TUBB2A DCTN3 KRTAP2-3 DKK1 PLK2
VSIR EIF1 AC011043.1 HNRNPH1 OSGIN1 ANLN ACOT9 WAC ODC1 FOSL1 ANXA5 GOLGA8B CHRNB1 PVR TNPO1 ZNG1E PTTG1 AUP1 IFRD1 MAP2K3 MCL1 CHD2 UFM1 ENY2 TNFRSF10B
GADD45B TGFA PRNP IER5 SQSTM1 PPP2CA MAPK8 GBF1 CREBBP SKA2 NXF1 CD59 MRPL33 H1-2 ATG4D DAD1 IFFO2 RUNX1 TUBA1A RNF145 COPS9 ELOC PHLDA3 RBM39 TIMP1
TMEM59 BRD2 YRDC RSRC2 LETM2 IER2 LATS2 CDK6 LIMA1 DDX5 MFGE8 TNFAIP1 CDKN1A DYNLRB1 SFPQ BIRC3 GADD45A RSRP1 DDX3X MAP1LC3B PFDN2 WWC1 KRT10 PALS1 LSM1
NR1D1 ALCAM COXFA4 CRY1 SBDS TAF7 POLR2L GOLT1A ATF3 DNAJC1 FUBP1 ZNF121 JPT1 DDX6 TMX2 TNFRSF12A FOXD1 TMBIM1 RAB5A PDLIM2 SON PARVA RTN4 PRRC2C PIEZO1
CKS2 TFPI AJUBA EIF1B AMOTL2 HLA-B TENT5B REEP5 RYBP MYL12A EGR1 PEA15 FSTL3 BLOC1S2 DNAJB6 ARL6IP1 ARC JUN COL13A1 BUB3 CDC42SE1 ZNF3 AKIRIN2 IRS2 DR1
SNRPG CLU LAMB3 CALM2 FAM177A1 DIAPH1 KHDC4 ATP1B3 STX3 CCND1 AVPI1 ADM RBM22 MCRIP1 PTTG1IP RELB ATP5MG TRIAP1 MIDN CD151 DAGLB EHD1 SMG5 ARF4 TMBIM6
CAVIN1 ZC3H11A ATP13A3 COX7B UBC NDUFA6 TDG COTL1 PIP5K1A PNISR TNFRSF10D FLII TMA7 BCAR3 FOS B2M GPAT3 TMCO1 SERTAD1 ABL2 UBE2S EMC7 AEN DUSP14 CCNL1
